Organism: Mus musculus
Source: Enrichr library RNAseq Automatic GEO Signatures Mouse
Set type: genes differentially expressed between conditions of a GEO RNA-seq study

Up-regulated or higher (250):
Gm28438, Trmt1l, Parp2, Rbm28, Adamts10, 2510002D24Rik, Hsd3b7, Ccdc62, Zfp263, Aup1, Ap4m1, Tars2, Lrrc45, E4f1, Il15ra, Gtse1, Eps8l2, Prpf40b, Kmt2d, Stx16, Stx4a, Ppox, mt-Co1, Nsmf, AC149090.1,
Usf1, Actr3b, Frzb, Safb2, Bcat2, Gkn3, mt-Co3, Ikbke, Kmt5c, Scly, Mapk8ip3, Gm2381, Stag3, Cmklr1, Clk1, Sp110, Slc50a1, Phlda3, H2bc21, Plcg2, Zscan26, Ccnl2, Ap5z1, Pde1c, Dgka,
Trip10, Nudt5, Plekhn1, Pigb, Gon4l, Rgs11, Coq10a, Gramd1c, Zfand2b, Ctso, Hsd17b8, Osgin1, Polr3gl, Hyi, Tcirg1, Hdac7, Fam193b, Stk38, Ighm, Orc6, Hjurp, Dpp4, Unc13a, Pisd, Tha1,
Rps12l1, Npas4, Rfc2, Ndufab1, Pagr1a, Mrpl24, Dmac2, Ssbp4, Ccdc163, Gm13722, Dtymk, 2310030G06Rik, Atg16l2, Deaf1, Donson, Srrt, Ddx17, Wdr83, Ldhd, Zfp707, Sp140, Dhps, AC152063.15, mt-Nd4l, Msantd2,
Mapk1ip1, Nxf1, Rbm5, Mcoln1, Zkscan3, Ifi35, Tmem175, Psrc1, Cd46, Srsf7, Ap1s3, Ssh3, Rsrp1, Rnf25, Ermard, Mib2, Lime1, Erdr1x, Rps6kb2, Igfbp2, Ccdc22, Phf11b, Prl8a1, Zfp276, Tmem181b-ps,
Naprt, Ercc2, Scamp3, Zfp692, Knstrn, Zcchc7, Carns1, Ddrgk1, Ccnt2, Mrps18b, Arhgef1, Ankrd10, Mid1, Fam50a, Ifi203, Tspyl2, Tle2, Gramd1a, Entr1, Zgpat, Ypel3, Gm28661, Pyurf, Lrrn4cl, Proser3,
Dynlt1b, Zfta, Arfrp1, Mapk12, Atp5f1e, Pnpla6, 4930447C04Rik, Stmn1, Cenpt, H2az2, Tarbp2, Hmg20b, Dus2, Dvl1, Snapc4, Mx2, BC037034, Trim12a, H2-T7, Anapc5, Rmnd1, Stx5a, Use1, Fam89b, H2ac25,
Mettl28, Cdk2ap2, Dpcd, Rpl23a-ps3, Zfp950, Cpt1c, Il11ra3, Gm29216, Ehd4, Luc7l, Cspg5, Mapre3, Cntn3, Tmc6, Fam174c, Tnip2, Dnajc7, Reep4, Dact2, AC109138.1, Dcp1b, Gm11783, Meis3, Slc2a4rg-ps, Snrnp70,
Dgkz, Mettl25b, Sfxn4, Clk2, Gga3, Ttpal, Tra2a, TAZ, Slc4a3, Mrpl36, Gtpbp2, Pcyt2, Nrbp2, Xaf1, Tagap1, Ass1, Dtx3, Rfng, Napa, Exosc5, Cpeb1, AI467606, Cdk10, Zfp511, Zfp579,
Rgl2, Lztr1, Scarf1, Trim46, Akap8l, Metap1d, Samd1, Josd2, Sra1, Eif4ebp3, Tnfrsf11b, Mdm4, Cdk5, Guca1b, Aox1, Clasrp, Atp6v0b, Dlgap4, Eno3, Acaa1a, Sipa1, Neu1, Sgta, Sned1, Stoml1

Down-regulated or lower (250):
Socs4, Tnr, Pdzrn3, Filip1, Nup58, Pgm5, B4galt6, Lrp12, Pdpk1, Stk39, Smad4, Mitf, Ankrd50, Ehd2, Ttc28, Itga8, St6gal1, Calcrl, Atl3, Ikzf5, Rp2, Pank3, Slc7a1, Sec24d, Ppp2r3a,
Arhgap5, Fundc1, Sesn3, Gulp1, Nalcn, Ngly1, Slc39a14, Strn3, Insig2, Pafah1b2, Usp34, Tg, Pi15, Alx4, Dhx32, Socs6, Asb1, Kif5b, Bicd1, Edem3, Zc3h14, Mfap1a, Med13, Cd247, Galnt2,
Itga9, Hipk3, Pja2, Vps13d, Zfp24, Senp5, Klhl9, Seh1l, Pde4d, Tnpo1, Herc3, Man2a1, 4930523C07Rik, Olfml2a, Lin7c, Slc38a1, Prss23, Zbtb41, Selenot, Pkp4, Snx13, Mthfd2, Pdlim4, Nup153, Fndc3b,
Zfp955a, Frmd6, Ubxn2a, Sec23a, Ccdc50, Rapgef6, Rps6ka3, Ermp1, Tmem263, Sh3bgrl, Appbp2, Mrip-ps, Gna13, Pcdhgb6, Tshz1, Ppp1cb, Csgalnact2, Map4k5, Xk, Mast4, Fzd7, Lysmd3, C1qtnf6, Itch, Lgalsl,
Tceal6, Lmbrd2, Igf1r, Tada2b, Chd1, Impa1, Abca5, Plcb1, Frs2, Ddx3x, Pptc7, Pde3a, Bet1, Zfp644, Clip4, F2r, Lats1, Cdkn2aip, Mib1, Sp3, Mpzl1, Dgkb, Celf1, Sos1, Cdc73,
Ror1, Tgfbr1, Tmed7, Sytl2, Alg10, Ccn4, Gm10123, Gng12, Fbln7, Irf2bp2, Art4, Abi3bp, Gpc6, Sik2, Tlr4, Golm2, Styx, Znrf3, Megf9, Zfp106, Rc3h1, Vcl, Diaph2, Abcc9, Rnf11,
Sec24a, Zfp185, Nufip2, Ids, Frmd4a, Cdc50a, Gypc, Larp4, Cav2, Ptpn11, Mtpn, Fermt2, Pcgf3, Ell2, Xkr4, Abca1, Tmem47, Rab33b, Purb, Tmtc3, Fem1c, Tnks2, Pik3cb, Gm9938, Chm,
Lratd1, Dsp, Tmf1, Acyp2, Xpo4, Gk, Sash1, Atf6, Fbn1, Armcx4, Gm7488, Phactr1, Adam9, Tead1, Col6a6, Gabra3, Utrn, Sorbs1, Cxxc4, G3bp2, Tmcc3, Slc30a4, Rad21, Clint1, Slc36a4,
Ppp1r2, Rab3gap2, Magi1, Gm9762, Il1r1, Fam199x, Sgcd, Prrc1, Mtus1, Rrm2b, Ttc7b, Gm5641, Lnpep, Heca, Ctdspl2, Sdc2, Cpne3, Wwtr1, Ptpn4, Tnfrsf19, Map1b, Hdac9, Fam91a1, Tenm3, Gm15429,
Atp13a3, Lancl2, Slc4a7, Ankrd52, Hif1a, Slain2, Ankib1, Aff4, Kcnma1, Sema3c, Aknad1, Itga1, Maoa, Kdm5a, Zfx, Ccdc60, Ube3a, Ibtk, Vhl, Stag2, Kif16b, Ppp1r3c, Zfp609, Gng10, Pbrm1

Gene set: Regulated Lncrna Mymsl Aortas GSE133816 1
Study: GSE133816
